Silenced gene: COL5A2
Species: Homo sapiens
Database: CM4AI KOLF21J CRISPRi Gene Perturbation Atlas, Harmonizome

Up-regulated genes (214):
SYT5 ACOT1 NLRP1 GPAT2 PCDHB4 NELL1 PHF5A FLACC1 VCX3B NDUFB8 CD93 SYT15 OR2AG1 EPHA5 RTBDN CIMAP1D RCSD1 P2RY8 MITF C20orf204 GPR149 BEST3 EXOC6B BCAM CDC34
RAD50 AQP1 HYAL4 SLC22A23 GLB1L CARNS1 HRH1 C1orf162 OCSTAMP CEBPG CERS3 ABHD17A SPACA9 GATA3 ADAM7 OIT3 FNDC3B VIT IRF1 GNRH1 SPAG4 PCDHB6 GGN LOC124903233 RGR
TAS1R2 SVBP IRX4 TMEM156 ACP7 TM4SF19 ICAM4 AVP MBNL1 EOLA1 TMEM235 STRA8 FGR FLNC GPATCH2 CST4 SPOCK1 TTPA HMX2 LMOD3 GPAT3 PCDHGA12 SERPINA10 TTC9B OR13H1
TBX6 BHLHA9 SPMIP2 ASPA TEX11 WFDC1 FAM228A WNT11 IGFL2 RAD51AP2 CCM2L ASCL2 DUSP26 JPH2 CYTL1 GRPEL2 PSMB11 TMPPE SPATC1 CUL5 CACNG3 WDR62 IL12RB1 CRYZL2P-SEC16B TMEM233
SERPIND1 GALNTL6 GNPTG LOC114841035 DUSP9 EVPLL CNTFR PRPH2 CD52 MMP20 PDE6C MAB21L2 HLA-DQA1 CDH10 ANKRD2 LOXL4 KCNJ2 CLEC19A KCNA1 UBXN10 MAEL ZBTB11 SLN ANKRD49 POU2F3
LAMTOR3 MYOZ2 PGR CCL25 CMPK2 KLK12 DHX34 MSANTD2 PLEKHN1 UNC93A PLAAT2 EHD2 CIB2 STRIT1 CUTA OCM LRRC53 PRG2 FOCAD NT5C3B SLC23A2 SLC26A9 KCNK10 MISP RUNX3
CXorf65 NOL3 REDIC1 BSX ZNF396 HADH HAPLN2 SLC34A1 FPR3 LOC124904542 C1QL2 CFAP95 SGPL1 OXLD1 CCNO PRDM6 GPN2 DLEC1 DDX1 IL2RB CHRNB3 ZFP57 SPATA25 RIBC1 ETV3
TSPAN16 CHRFAM7A CCR6 SMLR1 C16orf54 RNASEL UGT2A1 LOC728743 TRO ITPKA ZMYND10 HSPB6 LRP10 TAL2 GRHL2 A1CF MAGEE1 TLR6 NRN1 C9 TRIM2 CATSPERH PFN4 SPATA9 NWD2
GPR78 GBX1 ATP1A4 NR2F6 SLC22A13 LGALS4 NAPSA SMIM45 PTPRH UPK1A CNKSR3 MORN5 DAPL1 PRSS38
